Genes Down-Regulated In PC12 Htt-Q74 Vs PC12 Htt-Q23 Upon 120 H Of Induction PMID28499347
Homo sapiens, Enrichr library HDSigDB Human 2021

Study: PMID:28499347
Set type: gene signatures collected for Huntington's disease research
Resource: https://www.hdinhd.org/

Genes (281):
A4GALT, ABCA12, ABHD5, ABRACL, ACADL, ACTN2, ADM, ADORA1, AGL, AKT3, ALAS1, AMOTL2, ANKRD17, ANO10, APBA2, APOOL, APP, ARAP1, ARHGEF28, ARHGEF4, ARHGEF40, ARMCX2, ARNT2, ASCL1, ASPHD2,
ATP11A, ATP1A1, BAG3, BMP2, BMP7, BRINP2, CABIN1, CACNB1, CADM1, CCDC22, CCK, CDC25B, CDK18, CEP250, CFAP53, CGN, CHAF1A, CHGB, CHRNB4, CHST1, CILP, CORO1A, COX4I2, CRAT, CXXC1,
DCLK1, DDC, DDX18, DENND5A, DEPDC5, DGKH, DHODH, DHX34, DISP2, DLK1, DNMT3B, DPP9, EFTUD2, EHD3, ELL3, ELOVL3, EMILIN1, EML5, EPAS1, EPB41L4A, EPSTI1, FAM110B, FAM162A, FAM20C, FAM53A,
FASN, FEM1B, FFAR3, FGF21, FIG4, FJX1, FLNA, FYB1, GALK1, GALNT12, GALNT14, GALNT9, GAS2, GLUL, GNPAT, GOLGA7B, GPR146, GPR42, GRIN2C, GRINA, GRK2, GRK5, GSE1, HAMP, HCN2,
HEATR5A, HEATR5B, HES1, HID1, HIGD1A, HMGCR, HMOX1, HR, ID1, IL17RC, IL17RE, IQGAP3, IRF2BPL, ITGA3, KCTD16, KCTD6, KLC3, KLHL2, KRT18, KRT8, L1CAM, LINGO1, LPCAT2, LRRC8D, LY6D,
MAD1L1, MAN1A2, MAPK6, MAPK8IP1, MBD1, MCAM, MCM5, MCOLN1, MDGA1, MEI1, MFSD2A, MGAT5B, MIOS, MIS18A, MOV10, MTA1, MTHFD1L, MYBBP1A, MYCN, NECTIN1, NEDD4L, NEURL4, NFKB2, NFX1, NKD1,
NOMO1, NOMO2, NOMO3, NPY1R, NTF4, NUP210, OLFM1, OPTN, ORAI3, OSBPL5, OTUD7A, P2RY6, PBXIP1, PC, PCDH1, PCDHA5, PDE4DIP, PFKL, PFKP, PHC1, PI4KB, PKDCC, PKN1, PLCB4, PLEC,
PLEKHB1, PLXDC1, PLXND1, PNOC, POLD1, POLE, POMGNT2, PPFIA2, PPFIBP2, PRAG1, PRKCA, PRMT8, PRRT4, PTPN18, PWP2, QRSL1, R3HCC1, R3HDM1, RARA, RBP4, RGS9, RIMBP3, RIMBP3B, RIMBP3C, RNF10,
RNF217, RPS6KA1, RRH, SAMD4A, SBF1, SBF2, SCG2, SCUBE1, SERPINB6, SEZ6, SEZ6L, SEZ6L2, SGPP2, SGSM2, SH3BP4, SHKBP1, SHROOM3, SLC10A4, SLC12A4, SLC16A3, SLCO3A1, SLIT3, SMARCAL1, SMARCD3, SMPDL3B,
SMTN, SNAP25, SOX12, SPP2, SPTAN1, SQLE, STAC, STAT5B, SYNGR2, SYP, TACC2, TDRD5, TEAD1, TESC, TH, TLE3, TLN2, TMEM132A, TMEM132E, TMEM255B, TNNT2, TNPO1, TONSL, TPBGL, TPSAB1,
TPSB2, TRAPPC9, TRIM36, TRIM37, TRIM47, TRPV2, TSPAN1, TTC13, TTC17, TTC7B, TYW1, TYW1B, UBA1, UBE2L6, UBE4B, VAC14, VASN, VPS33A, VPS8, WDR35, WFS1, WNT10A, WNT5A, WWC1, ZAR1,
ZFPM1, ZMIZ2, ZNF324, ZNF324B, ZNF496, ZSWIM5
